Organism: Homo sapiens
Source: Enrichr library LINCS L1000 Chem Pert
Set type: genes differentially expressed after treatment with a drug or compound
Resource: https://clue.io/

Up-regulated or higher (83):
LDB3 HNF4G CACNA1I F7 ZNF79 SOX2 HAVCR1 LRRC15 GYS1 ADAMTS7 LIMK1 KLF9 SLC26A1 DPYSL3 LAMB4 FAM149B1 JUN AMDHD2 ZNHIT6 CNMD GDI2 CARMIL1 KIF2C LPGAT1 L1CAM
UTP14A ATP5F1D AP1M2 DPT EDEM3 CALU BBIP1 CIZ1 CASC3 AURKA BLM ARID4A ADD3 MTCL1 ADSS2 VPS26C CALY C1QA EDN1 CD36 NR2E3 DDIT4 SH3BP5 BMP3 DUSP5
ATP2B1 DTNA HEMK1 KCNJ12 CYP2A7 KCNA6 EML4 FGF5 ZNHIT2 PPID CCR9 SPR REX1BD TMT1A ZNF783 JPT2 CCND1 HNRNPA3 TBC1D9B CDC40 ATP2B3 APOE DOCK6 DTNB ARL6IP1
WASHC3 IDUA TANC2 PXN MVP NRF1 GABRA4 ZSCAN12

Down-regulated or lower (64):
- CYP2E1 (cytochrome P450 family 2 subfamily E member 1)
- PRDX3 (peroxiredoxin 3)
- RIGI (RNA sensor RIG-I)
- CALM1 (calmodulin 1)
- PWP1 (PWP1 homolog, endonuclein)
- HSPH1 (heat shock protein family H (Hsp110) member 1)
- DRAP1 (DR1 associated protein 1)
- AKAP7 (A-kinase anchoring protein 7)
- LAMP2 (lysosome associated membrane protein 2)
- GJB3 (gap junction protein beta 3)
- HESX1 (HESX homeobox 1)
- CCT8 (chaperonin containing TCP1 subunit 8)
- PSMB10 (proteasome 20S subunit beta 10)
- ZWINT (ZW10 interacting kinetochore protein)
- NPY4R (neuropeptide Y receptor Y4)
- ADAP1 (ArfGAP with dual PH domains 1)
- LDLRAP1 (low density lipoprotein receptor adaptor protein 1)
- CBLL1 (Cbl proto-oncogene like 1)
- CORO1A (coronin 1A)
- CD80 (CD80 molecule)
- AMACR (alpha-methylacyl-CoA racemase)
- IL1R1 (interleukin 1 receptor type 1)
- ALOX5AP (arachidonate 5-lipoxygenase activating protein)
- CPA2 (carboxypeptidase A2)
- PYGL (glycogen phosphorylase L)
- AP3S2 (adaptor related protein complex 3 subunit sigma 2)
- USP22 (ubiquitin specific peptidase 22)
- DMWD (DM1 locus, WD repeat containing)
- BLOC1S1 (biogenesis of lysosomal organelles complex 1 subunit 1)
- RSU1 (Ras suppressor protein 1)
- FMO5 (flavin containing dimethylaniline monoxygenase 5)
- GOSR1 (golgi SNAP receptor complex member 1)
- CASQ2 (calsequestrin 2)
- KDSR (3-ketodihydrosphingosine reductase)
- HINT1 (histidine triad nucleotide binding protein 1)
- ADAM20 (ADAM metallopeptidase domain 20)
- ARSD (arylsulfatase D)
- DCTN5 (dynactin subunit 5)
- CRISP1 (cysteine rich secretory protein 1)
- ZXDC (ZXD family zinc finger C)
- ACKR4 (atypical chemokine receptor 4)
- ADRB3 (adrenoceptor beta 3)
- DHX9 (DExH-box helicase 9)
- FBXW4P1 (F-box and WD repeat domain containing 4 pseudogene 1)
- FN1 (fibronectin 1)
- BIN3 (bridging integrator 3)
- CFAP68 (cilia and flagella associated protein 68)
- MRM1 (mitochondrial rRNA methyltransferase 1)
- URI1 (URI1 prefoldin like chaperone)
- JUN (Jun proto-oncogene, AP-1 transcription factor subunit)
- GOLT1B (golgi transport 1B)
- ABR (ABR activator of RhoGEF and GTPase)
- ZWILCH (zwilch kinetochore protein)
- RAB11FIP2 (RAB11 family interacting protein 2)
- CUL4B (cullin 4B)
- ASPN (asporin)
- IGHM (immunoglobulin heavy constant mu)
- ZXDB (zinc finger X-linked duplicated B)
- PPP2R5B (protein phosphatase 2 regulatory subunit B'beta)
- FFAR2 (free fatty acid receptor 2)
- ETF1 (eukaryotic translation termination factor 1)
- ASGR2 (asialoglycoprotein receptor 2)
- WHRN (whirlin)
- CDC20 (cell division cycle 20)

Gene set: CPC006 A673 6H-phorbol-12-myristate-13-acetate (pma)-10.0
